# GSE102505 6 V 3 TUNICAMYCIN HUMAN

Organism: Homo sapiens
Source: Enrichr library RummaGEO DrugPerturbations 2025
Set type: genes differentially expressed after treatment with a drug or compound
Resource: https://rummageo.com/

Up-regulated or higher (770):
ABCA10, ABCC3, ABLIM1, ACAD11, ACP6, ACSL3, ADAMTS4, ADAMTSL1, ADARB1, ADAT2, ADD2, ADGRG1, ADGRL1, ADGRL3, ADGRV1, AFF2, AGAP1, AGAP2, AGPAT4, AGPAT5, AHNAK2, AIF1L, AKNA, AKR1C1, AKR1C2,
ALG5, AMIGO2, AMOT, ANK2, ANO10, ANTXR2, ANXA1, ANXA3, AP1AR, AP1S2, AP5Z1, APBA2, APOOL, APP, ARFGEF3, ARHGAP26, ARHGEF3, ARL4A, ARL4C, ARRDC4, ARSG, ASB1, ASNS, ATF3, ATG4B,
ATP2B1, ATP6AP2, ATP6V0A2, ATP6V1C2, ATRX, AUP1, AUTS2, AVL9, BACE2, BACH2, BAG1, BCAT1, BCHE, BCL2L11, BLOC1S6, BLVRA, BRD2, BST2, BTBD7, BTC, BTG1, BZW2, C15orf61, C1GALT1, CACHD1,
CADM1, CADPS, CALB1, CALR, CAMLG, CANX, CARS1, CAVIN2, CCDC112, CCDC181, CCDC184, CCDC33, CCDC73, CCNDBP1, CCNI, CCPG1, CD274, CD44, CD99, CDC42EP3, CDH11, CDH15, CDH4, CDKN1C, CEACAM19,
CEBPG, CELF1, CEND1, CFAP73, CHLSN, CHN1, CHRNA9, CISD2, CKAP4, CLEC1B, CLIP4, CMTM3, CNIH1, CNKSR2, CNN3, CNPY2, CNTN1, COL11A1, COL14A1, COL27A1, COLGALT2, COMTD1, COPS2, COX19, COX6B2,
COX7B, CPA6, CREB5, CRELD2, CSAG1, CSAG2, CSAG3, CSNK1A1, CSTA, CTSB, CXADR, CXCL3, CYCS, CYFIP2, DCLK1, DDIT3, DDOST, DDX3Y, DEMA1, DEPP1, DERL2, DGKD, DHRS3, DHRS7, DHX33,
DHX36, DIO2, DKC1, DLG1, DLGAP1, DNAH10, DNAJB11, DNAJC10, DNAJC12, DNAJC18, DNAJC3, DNASE2, DPAGT1, DPH5, DRC9, DSCAM, DTNA, DTWD2, DUSP16, DYNC1H1, DYRK3, ECI1, EEIG1, EID1, EIF1,
EIF1AY, EIF2AK1, EIF2AK3, EIF2B1, EIF2B5, EIF3J, EIF5, ELOVL6, EMC10, EMC3, EP400, EPHA4, ERAP2, ERICH2, ERLEC1, ERP29, ERP44, ERRFI1, ETS2, ETV5, EXT2, EXTL3, EZR, F3, FAM13C,
FAM162A, FAM227B, FANCF, FBRSL1, FBXO32, FBXO45, FBXW10, FCHSD1, FGF13, FGF18, FGF5, FIBIN, FICD, FIP1L1, FKBP14, FKBP9, FLRT1, FLRT2, FLRT3, FNBP4, FNDC3B, FOXC1, FOXN3, FOXO3B, FRA10AC1,
FRAS1, FTH1, FZD6, FZD9, GADD45A, GALNT6, GALNTL6, GARS1, GART, GASK1B, GATA3, GATAD1, GBP5, GCLC, GCNT2, GDAP1, GFAP, GFOD1, GFPT1, GIGYF2, GLCCI1, GLI1, GNL3, GNPDA1, GOLGA8B,
GOPC, GORASP2, GPAT3, GPBP1L1, GPC4, GPM6B, GPN1, GRB10, GRID2, GSTM3, GSTZ1, GTF2F2, GUCY1A2, HDAC9, HDDC3, HDGFL3, HDLBP, HDX, HEATR5A, HEBP2, HEPH, HERPUD1, HEY1, HKDC1, HMGN5,
HMOX2, HNMT, HOMER2, HORMAD1, HOXA10, HOXA3, HOXA5, HOXB3, HOXB4, HOXB7, HOXC10, HOXC4, HOXC6, HOXC8, HOXC9, HOXD10, HOXD11, HOXD8, HOXD9, HRK, HS3ST3A1, HS3ST3B1, HS6ST2, HSD17B12, HSP90B1,
HSPA13, HSPA5, HSPA9, HSPH1, HYOU1, HYPK, IAH1, IDS, IFT54, IGFBP2, IGFBP5, IL18, IL21R, IL6ST, ILDR2, IMP4, INO80B, INPP4B, INSIG1, IPCEF1, IQCE, IRX3, ITGA6, ITM2B, ITPK1,
ITPR1, JADE1, JAKMIP2, JAKMIP3, JARID2, JMY, JPH1, JTB, KCNK1, KCNMB4, KCTD4, KDM5D, KDM6B, KHK, KIAA1217, KIAA1549, KIF26B, KLHDC7B, KLHL13, KLHL24, KRABD5, KRT8, L3MBTL3, LAMA4, LAMA5,
LAMP2, LANCL3, LAPTM4B, LARP1B, LAYN, LGALS3, LIMCH1, LIMS1, LMO4, LONRF1, LOXL4, LPIN1, LRATD1, LRP8, LRRC49, LRRC75A, LRRC8B, LRRC8D, LRRCC1, LRRFIP1, LTB4R, LTBP1, LTF, LURAP1L, LYSMD3,
LZTS1, MACO1, MAGT1, MAML3, MAP1B, MAP3K13, MAP9, MAPK6, MAPT, MARCHF9, MARK3, MAST4, MCAM, MCOLN2, MDH2, MED12, MEF2C, MEGF8, MESD, METRNL, METTL2B, MFHAS1, MIOS, MLLT11, MMP1,
MMP14, MMP2, MOCOS, MOV10L1, MOXD1, MPC1, MPZ, MRNIP, MRPS30, MRPS34, MSRB2, MSX2, MTCH2, MTDH, MTHFD2, MTHFD2L, MTRES1, MUC15, MXD1, MYEF2, N4BP2L2, NAA30, NACAD, NAMPT, NAT10,
NBAS, NBDY, NCAM1, NCBP2, NDRG1, NDUFAB1, NDUFAF2, NDUFB9, NEBL, NEDD9, NEFL, NEK9, NES, NFE2L1, NFIL3, NGRN, NHSL1, NIBAN1, NLGN4X, NOVA2, NPAS3, NR2F1, NRCAM, NRDE2, NRG1,
NRP2, NSA2, NT5C3A, NUCB2, NUS1, NXPE3, OAF, OCIAD2, OCLN, OGT, ONECUT2, OS9, OSBP, OSBPL10, OSBPL3, OSBPL6, OSCAR, OSGIN2, OSTC, OTOGL, OXR1, P2RX7, P4HA2, PAPPA2, PAQR3,
PBX1, PCDH1, PCDH10, PCDH17, PCDH20, PCYT1A, PDCD2, PDE1C, PDGFA, PDGFC, PDGFD, PDHX, PDIA3, PDIA4, PDIA6, PEG10, PEX11A, PEX16, PEX6, PGGT1B, PGK1, PGM2L1, PGPEP1, PGRMC2, PHEX,
PHF14, PHF21B, PIP4K2A, PITX1, PLAT, PLD3, PLPBP, PLXNA4, PMAIP1, PMEPA1, PNRC1, POLR1D, POLR1F, POLR3G, POPDC3, POU3F2, POU3F4, PPARGC1A, PPFIA2, PPP1R15A, PPP1R9A, PPP2R5C, PPP4R3B, PRDM16, PREPL,
PRICKLE1, PRKAB2, PTN, PTPMT1, PTPN12, PTPRN2, PTX3, PUS7L, PVR, PXMP2, PYGB, RAB31, RAB39B, RAB3GAP2, RAB3IP, RBAK-RBAKDN, RBM33, RCAN1, RCAN3, RCN1, RDH13, REEP5, RETSAT, RHOQ, RIPK2,
RNF139, RNF187, RNF216, RNPEPL1, RPAIN, RPF1, RPGR, RPL13A, RPL15, RPL18A, RPL21, RPL28, RPL35A, RPL37, RPL37A, RPL38, RPL4, RPL5, RPL7, RPL9, RPLP1, RPN2, RPP40, RPS14, RPS19,
RPS20, RPS4Y1, RPS6, RRAGC, RRP1B, RSL1D1, RTN3, RUNX1T1, S100Z, SALL3, SAMD9, SARS1, SCAMP1, SCARB1, SCD, SCG2, SCN9A, SCRG1, SEC23B, SEC61A1, SEC62, SEC63, SEL1L, SELENOS, SEMA3A,
SEMA3B, SEMA3C, SEPHS2, SERINC5, SERP1, SERPINE2, SESN2, SESN3, SFMBT2, SFTPA2, SH3BGRL, SH3BP5, SH3KBP1, SHC4, SHMT2, SHTN1, SIL1, SKAP2, SLC16A1, SLC16A4, SLC1A3, SLC30A3, SLC31A1, SLC33A1, SLC41A2,
SLC5A2, SLC6A8, SLC7A1, SLC7A11, SLCO1B3, SLCO3A1, SLCO5A1, SLFN5, SLITRK6, SLTM, SMAD1, SMAGP, SMIM11, SMIM15, SMKR1, SMOX, SMPD3, SNAPC1, SNX18, SNX22, SOBP, SOCS4, SORD, SORL1, SOX11,
SOX2, SOX21, SOX4, SOX9, SPCS2, SPOCK1, SQLE, SRP19, SRP72, SRPRB, SSR1, SSR3, ST3GAL1, STK17A, STK32A, STK33, STOX2, STRA6, STT3A, SULF2, SUPV3L1, SYBU, SYT1, SYT12, TAF7,
TAPT1, TATDN1, TBL2, TBX15, TCEA1, TENM1, TENM2, TENT5A, THG1L, THRB, TIMM9, TLE1, TLN2, TM7SF2, TMBIM6, TMED10, TMED5, TMED9, TMEM106B, TMEM154, TMEM169, TMEM200B, TMEM39A, TMEM50B, TMEM87B,
TMPRSS15, TMTC1, TMTC2, TNFAIP2, TNFRSF10A, TNFRSF19, TNFSF18, TNIK, TNNC1, TNNT1, TOMM7, TOP1, TOX3, TPCN2, TPD52, TPT1, TRIM2, TRIM25, TRIM38, TRNP1, TRPS1, TSR1, TSSK4, TSTD1, TTC14,
TTC17, TTC19, TTLL7, TYW2, UAP1, UBE2D3, UBE2H, UBE2J1, UFM1, UNC5B, UNC5C, UPP1, URI1, USP21, USP36, USP8, USP9Y, UTY, UXS1, VCAN, VEGFA, VPS8, VSIG10L2, VSIG2, WARS1,
WDR41, WDR43, YBX1, YIPF4, YIPF6, ZBTB20, ZCCHC7, ZDHHC21, ZDHHC4, ZFP36L1, ZFY, ZNF12, ZNF316, ZNF419, ZNF516, ZNF593OS, ZNF639, ZNF697, ZNHIT6, ZSCAN29

Down-regulated or lower (1720):
ABCG2, ABHD13, ABHD17A, ABI2, ACAA2, ACAD9, ACO1, ACOXL, ACTA2, ACTG2, ACTN1, ACTR1A, ACTR3, ACTRT3, ADA, ADAMTS1, ADAMTS12, ADAMTS18, ADAMTS2, ADAMTS5, ADAMTS6, ADAT3, ADD1, ADD3, ADGRL4,
ADM, ADNP, ADORA2A, ADRB1, ADRB2, AFAP1, AFAP1L1, AFF3, AHDC1, AHNAK, AHR, AHRR, AK1, AK4, ALDH1B1, ALDH5A1, ALG10B, ALX4, AMOTL1, AMOTL2, AMPD3, AMPH, ANAPC5, ANK1, ANKRD1,
ANKRD10, ANKRD18A, ANKRD18B, ANKRD30B, ANKRD37, ANKRD44, ANKRD52, ANKRD62, ANLN, ANOS1, ANP32B, ANP32E, ANXA11, ANXA6, ANXA7, AOPEP, AOX1, AP1B1, AP3M1, APBB1, APCDD1L, APEX2, APIP, APLF, APLN,
APOBEC3A_B, APOBEC3B, APOL6, APOLD1, AQR, AREG, ARGLU1, ARHGAP11A, ARHGAP17, ARHGAP18, ARHGAP23, ARHGAP24, ARHGAP35, ARHGAP42, ARHGAP6, ARHGDIA, ARHGEF16, ARHGEF17, ARHGEF18, ARHGEF19, ARHGEF33, ARHGEF39, ARHGEF7, ARHGEF9, ARL10,
ARL3, ARL4D, ARL6IP1, ARMC9, ARMCX1, ARMCX2, ARMCX4, ARPC2, ARPC4-TTLL3, ARPC5, ARPIN-AP3S2, ARRB1, ARSA, ARSI, ARSJ, ASAP1, ASF1B, ASPH, ASPM, ASRGL1, ASXL1, ATAD2, ATAD5, ATOH8, ATP11A,
ATP5MC3, ATP6V1A, ATP6V1E1, ATP8B1, ATRNL1, ATXN10, AURKA, AURKAIP1, AURKB, AXL, B4GALT6, BAHCC1, BAIAP2L1, BARD1, BASP1, BBX, BCAR1, BCL2L1, BCL6, BCOR, BCORL1, BCR, BEX3, BGN, BICC1,
BICD2, BID, BIRC3, BIRC5, BMF, BMP4, BMS1, BNIP3, BNIP3L, BOD1L1, BOLA1, BRCA1, BRD3, BRD3OS, BRIP1, BSCL2, BUB1, BUB1B, BUB3, BZW1, C10orf88, C11orf24, C11orf87, C12orf75, C14orf39,
C16orf89, C18orf54, C19orf25, C1D, C1GALT1C1, C1orf198, C1QL1, C1R, C1S, C22orf39, C2CD3, C3orf52, C5, C6orf132, C9orf40, CA12, CABLES1, CABYR, CACNA1C, CACYBP, CALD1, CALN1, CAND1, CAP1, CAPZB,
CARD10, CARS2, CASC3, CASP1, CASP2, CASP8AP2, CASTOR1, CAVIN1, CAVIN3, CBX1, CBX5, CBX6, CCAR2, CCBE1, CCDC148, CCDC152, CCDC186, CCDC190, CCDC77, CCDC80, CCL2, CCL28, CCN2, CCNA2, CCNB1,
CCNB2, CCND3, CCNE2, CCNF, CCNYL1, CCSAP, CCT4, CCT5, CD151, CD59, CD82, CDC16, CDC25B, CDC42, CDC45, CDC5L, CDC7, CDCA2, CDCA3, CDCA4, CDCA5, CDCA7, CDCA8, CDCP1, CDH6,
CDH8, CDIP1, CDK1, CDK15, CDK2, CDK5RAP2, CDKN2A, CDKN2B, CDKN2C, CDKN3, CDPF1, CDT1, CEMIP, CENPA, CENPB, CENPE, CENPF, CENPH, CENPI, CENPK, CENPM, CENPN, CENPO, CENPP, CENPT,
CENPU, CENPV, CENPW, CEP162, CEP192, CEP250, CEP295, CEP55, CEP78, CERK, CFAP184, CFH, CFLAR, CGAS, CHAF1A, CHAF1B, CHAMP1, CHCHD10, CHCHD5, CHD6, CHEK2, CHFR, CHML, CHMP1A, CHRDL1,
CHRM2, CHTF18, CIMAP1B, CIMIP2A, CIP2A, CISD1, CISD3, CITED2, CITED4, CKAP2, CKAP2L, CKS2, CLCC1, CLCN4, CLCN5, CLDN1, CLDN11, CLMP, CLN5, CLSPN, CLTC, CMC2, CNKSR3, CNN1, CNN2,
CNTN6, COA3, COL13A1, COL1A1, COL1A2, COL4A1, COL4A2, COL4A5, COL5A1, COL5A2, COL6A3, COL8A1, COMMD6, COPS7A, COPZ2, CORO1C, CORO6, COX15, CPA4, CPAP, CPE, CPEB2, CPNE7, CPNE8, CPZ,
CREB1, CRIM1, CRY1, CSE1L, CSF1R, CSGALNACT1, CSPG4, CSTF2T, CTDSP2, CTDSPL, CTIF, CTNNAL1, CTNND1, CTPS1, CTRB1, CTSC, CTSF, CTSV, CUL4A, CUL4B, CWC15, CXCL1, CXCL12, CXXC5, CYB5A,
CYB5B, CYB5R3, CYLD, CYP1B1, CYP26B1, CYP4F8, DAAM2, DAB2, DAPK1, DCAF6, DCLRE1B, DCN, DCUN1D2, DDAH1, DDR2, DDTL, DDX17, DDX19A, DDX3X, DEK, DENND2B, DENND2D, DENND3, DEPDC1, DERA,
DGAT2, DGCR8, DGKE, DGKI, DHCR24, DHDDS, DHFR, DHX15, DHX34, DHX9, DIAPH1, DIAPH2, DIAPH3, DIS3, DKK1, DKK3, DLC1, DLGAP5, DNA2, DNAJA1, DNAJB12, DNAJC17, DNAJC6, DNAJC9, DNMT1,
DOCK5, DOCK9, DOK1, DPF1, DPF2, DRC10, DSC3, DSG2, DSN1, DSPP, DSTN, DTL, DTX3, DYNC2I2, DYNLRB1, DYSF, DZIP1, E2F1, E2F2, EBF2, ECHDC2, ECI2, ECT2, EDN1, EDNRA,
EED, EEIG2, EEPD1, EFEMP2, EFNB2, EFS, EGR1, EHD1, EHD2, EHD3, EIF2S2, EIF4EBP2, EMB, EMG1, EMP2, ENAH, ENC1, ENG, ENKD1, ENO2, ENOSF1, ENPP1, ENTPD1, EPAS1, EPB41,
EPB41L4B, EPG5, EPHA5, EPOP, EPPIN, EPS8, EPS8L2, ERCC2, ERCC6, ERGIC1, ERGIC2, ERN2, ESCO2, ETFBKMT, EVC, EXO1, EXPH5, EXT1, F8A1, FAABTP, FABP5, FADS2, FAF1, FAM107B, FAM110A,
FAM110B, FAM111A, FAM111B, FAM114A1, FAM171A1, FAM181B, FAM204A, FAM24B, FAM53A, FANCA, FANCB, FANCD2, FANCI, FAR2, FASN, FBLIM1, FBLN1, FBLN2, FBN2, FBXL3, FBXL5, FBXL7, FBXO4, FBXO5, FBXW2,
FDX2, FEN1, FERMT2, FERRY3, FGD4, FGF1, FGF10, FGF14, FGF20, FHIP2A, FHL2, FILIP1L, FIMP1, FIRRM, FKBP4, FKBP5, FLII, FLNC, FMN2, FN1, FNBP1, FOS, FOSL1, FOXC2, FOXD1,
FOXL1, FOXL2, FOXM1, FOXP2, FOXRED2, FRMD4A, FRMD6, FRYL, FST, FSTL1, FUOM, FUS, FZD2, GABRB1, GAL3ST3, GALNT1, GALNT10, GALNT2, GALNT3, GAMT, GAREM1, GAS1, GAS2L3, GAS6, GATA6,
GATC, GATD1, GBP1, GDF6, GDPD2, GEMIN8, GEN1, GGA2, GGT5, GINS1, GINS2, GINS4, GIPC3, GJA1, GJD3, GK5, GLI2, GLIPR1, GLIS1, GLO1, GLUL, GM2A, GMNN, GNA11, GNAQ,
GNB1, GNB3, GNG11, GNG12, GNL1, GOLGA8A, GPN3, GPR176, GPR180, GPRC5A, GPX7, GRAMD1B, GRAMD2B, GREM1, GRIK5, GRIN2A, GRK5, GSN, GSTO1, GTF2H5, GTF3C4, GTPBP1, GTSE1, H1-0, H1-10,
H1-5, H2AC11, H2AC6, H2AZ2, H3-3B, HABP4, HACD2, HADH, HAGH, HAT1, HAUS8, HBEGF, HCCS, HDAC5, HDGF, HDGFL2, HEBP1, HECW2, HEG1, HELLS, HENMT1, HERC2, HERC4, HEY2, HEYL,
HHEX, HHIP, HIF1AN, HIRIP3, HJURP, HLA-A, HLA-B, HLA-C, HMG20B, HMGA2, HMGB2, HMGN2, HMMR, HMX2, HNRNPA3, HNRNPDL, HNRNPR, HP1BP3, HPRT1, HPS1, HSBP1, HSPA1A, HSPA8, HSPG2, HTATIP2,
HTR1B, HTRA2, HYI, ICAM1, ID3, IDH2, IER5, IFFO1, IFITM2, IFITM3, IFT25, IGF1R, IGF2BP1, IGFBP1, IGFBP3, IGFBP4, IGFLR1, IKZF2, IL13RA1, IL18BP, IL34, IL4R, ILF3, INA, INCENP,
ING1, INHBA, INPP5F, INTS6, IPO5, IPO8, IPO9, IRAG1, IRAG2, IRX2, IRX5, ISM1, ITFG2, ITGA1, ITGA11, ITGA3, ITGA5, ITGB1, ITGB1BP1, ITGB3, ITGB3BP, ITGBL1, ITPR2, JAG1, JAK2,
JPH2, JPT2, JRK, KALRN, KANK2, KATNAL2, KCNH8, KCNJ8, KCNK6, KCTD12, KCTD16, KCTD20, KDM4B, KHDRBS1, KHSRP, KIAA0930, KIAA1586, KIF11, KIF14, KIF15, KIF16B, KIF20A, KIF20B, KIF22, KIF23,
KIF2C, KIF3B, KIF4A, KIFBP, KIFC1, KIFC3, KLF12, KLF9, KLHDC4, KLHL23, KLHL35, KLHL36, KLHL42, KLHL5, KMT2A, KNL1, KNSTRN, KNTC1, KPNA2, KPNB1, KRT32, LACC1, LACTB, LAMC1, LAMP1,
LASP1, LCOR, LCORL, LDHA, LDLR, LDLRAD2, LDLRAP1, LGALS1, LHX2, LHX4, LIMA1, LIMD2, LIMS2, LITAF, LMF2, LMNA, LMNB1, LMO7, LMOD1, LNPK, LOC102724023, LOC102724560, LOXL2, LOXL3, LPAR1,
LRIG1, LRRC20, LRRC34, LRRC8E, LSM11, LSM3, LSM4, LUZP1, LY6E, LY6K, MACF1, MAD2L1, MAGED1, MAGED4B, MAMLD1, MAP1LC3A, MAP3K20, MAP3K3, MAP3K7CL, MAP4, MAP7D3, MAPK1, MAPRE1, MAPRE2, MARCHF2,
MARCHF4, MARCHF6, MASTL, MAVS, MBNL1, MCM10, MCM3, MCM4, MCM5, MCM6, MCM7, MCM8, MCMBP, MCRIP1, MDC1, MDFIC, MDGA1, MEAF6, MED14, MED21, MED22, MEDAG, MEGF6, MEIOB, MEIOC,
MELK, METAP1, METTL21A, METTL5, MFAP2, MGA, MGARP, MGLL, MGME1, MGMT, MICAL2, MICU1, MICU3, MID2, MKI67, MLH1, MLPH, MLXIPL, MMP12, MMP24OS, MN1, MND1, MNMIP1, MNS1, MOCS1,
MOK, MORC4, MORF4L1, MORF4L2, MPC2, MPP2, MPP4, MPP7, MRE11, MRFAP1, MRGPRF, MRPL14, MRPL17, MRPL20, MRPL51, MSANTD2, MSH6, MSL3, MSL3B, MSRB3, MT1E, MTARC2, MTCH1, MTCL2, MTF2,
MTMR1, MUSK, MXRA8, MYBL2, MYCBP, MYCBP2, MYL6, MYL9, MYLK, MYO10, MYO19, MYO1B, MYO1E, MYO1H, MYO6, MYOCD, MYPN, MYRF, MZT1, NACC2, NAGA, NAGK, NALF1, NANOS1, NANP,
NAP1L4, NAPSA, NASP, NAV1, NAV2, NBPF14, NBR1, NCAPD2, NCAPG, NCAPG2, NCAPH, NCAPH2, NCEH1, NCKAP1, NCOA7, NCS1, NDC80, NDE1, NDUFA2, NDUFA6, NDUFA9, NDUFB11, NDUFS1, NEDD1, NEDD4L,
NEFH, NEGR1, NEK2, NEK6, NEK7, NETO2, NEXN, NF1, NFATC2IP, NFATC4, NFE2L2, NFIB, NGF, NHLRC1, NHLRC2, NHSL2, NIBAN2, NID2, NINL, NIPAL2, NKX2-6, NKX3-1, NLRP1, NLRP10, NME4,
NMNAT2, NMT2, NOL12, NONO, NOTCH1, NOTCH2, NOTCH3, NOVA1, NPAS4, NPAT, NPEPPS, NPLOC4, NPRL3, NPTX1, NPTX2, NQO1, NR2F2, NRAS, NREP, NRIP3, NRXN3, NSD1, NSD2, NSFL1C, NSUN5,
NUDT11, NUDT13, NUDT17, NUF2, NUP188, NUP50, NUP62CL, NUP85, NUSAP1, NXPH3, OBI1, ODF2, OGFOD1, OLFML2B, OSBPL1A, OSER1, OTUD5, OTULIN, OXCT1, OXTR, P2RX6, P3H2, P3H3, PABPC4, PACS1,
PACSIN2, PAGR1, PALM2AKAP2, PANK2, PAOX, PAPSS2, PAQR4, PARK7, PARP8, PARVA, PARVB, PAWR, PAX3, PAX6, PBDC1, PBK, PCBD1, PCDH18, PCDH7, PCDHB16, PCDHGA5, PCGF5, PCID2, PCLAF, PCNA,
PDAP1, PDCD4, PDCL, PDE3A, PDE4A, PDGFB, PDGFRB, PDK2, PDLIM1, PDLIM5, PDPK1, PDRG1, PDXDC1, PDZD11, PDZD7, PEDS1, PER3, PERP, PET100, PFDN1, PGAP1, PGAP4, PGM2, PGP, PGR,
PHACTR2, PHAF1, PHF11, PHF13, PHF19, PHIP, PHLDA2, PHLDA3, PHRF1, PI4K2A, PI4KA, PIAS1, PIAS2, PIBF1, PIEZO2, PIGL, PIK3C3, PIMREG, PINK1, PKIG, PKMYT1, PKNOX1, PKP4, PLAAT3, PLAC8,
PLAC9, PLCB4, PLCG1, PLEK2, PLEKHA5, PLEKHG4, PLEKHM3, PLIN2, PLK1, PLK2, PLK4, PLPP3, PLPP4, PLS3, PLXNA2, PLXND1, PM20D2, PNMA2, PNPLA3, PNPLA4, POC1A, POFUT1, POGLUT3, POLA1, POLA2,
POLD3, POLDIP3, POLH, POLK, POLR1A, POLR1B, POLR2F, POLR2J, POLR2L, POLR3K, POP5, POU2F2, POU4F1, PPARD, PPIA, PPIC, PPIF, PPIL2, PPM1F, PPM1H, PPME1, PPP1R12A, PPP1R12B, PPP1R18, PPP1R3C,
PPP2R1B, PPP3CA, PPP3CB, PPP6C, PPP6R3, PQBP1, PRC1, PRDM11, PRDM8, PRH1, PRIM1, PRKAA1, PRKAA2, PRKCA, PRMT7, PROB1, PRPF38A, PRPS1L1, PRR11, PRR14L, PRR5, PRRX1, PRTFDC1, PRXL2A, PRXL2B,
PSCA, PSMA2, PSMB2, PSMB9, PSMC2, PSMD1, PSRC1, PTBP3, PTEN, PTER, PTGER4, PTGFR, PTGFRN, PTGR1, PTGR3, PTP4A2, PTPMT1, PTPN1, PTPN13, PTPN14, PTPN3, PTPRM, PTPRQ, PTTG1, PUDP,
PXDN, PXMP4, QNG1, QPCT, RAB14, RAB30, RAB33B, RAB3B, RAB42, RAB43, RAB7A, RAB9B, RABL6, RAC2, RACGAP1, RAD18, RAD21, RAD23A, RAD51, RAD51AP1, RAD9A, RALGPS2, RANBP1, RANGAP1, RASA2,
RASAL2, RASEF, RBBP7, RBFOX2, RBL1, RBM12, RBM14-RBM4, RBM26, RBM3, RBM5, RBMS2, RBMX, RBPMS, RBX1, RCAN2, RCCD1, RDM1, RECK, REEP3, RELN, RELT, RFLNB, RFTN1, RFWD3, RGPD1,
RGS10, RGS4, RGS5, RHBDD1, RHBDL3, RHNO1, RHOA, RIBC2, RIMS1, RIN1, RIN2, RIPK4, RMI1, RMI2, RNASEH2A, RNASEH2B, RNF141, RNF144B, RNF152, RNF212, RPA3, RPP25, RPP30, RPS27L, RPS6KA2,
RRAS2, RRM1, RRM2, RRP7A, RSU1, RTKN2, RTL10, RTL8B, RTTN, RUNDC3B, RUNX3, RXFP1, RXRA, RXRB, S100A3, S100A9, SAC3D1, SACK1D, SAE1, SAMD12, SAPCD2, SAR1A, SAYSD1, SBF1, SCARF2,
SCN2A, SCN3A, SCN8A, SCO2, SCOC, SDC2, SDCCAG8, SDHA, SEC14L1, SECTM1, SELENOM, SELENOO, SEMA5A, SEMA7A, SEPTIN10, SEPTIN5, SEPTIN7, SERHL2, SERINC2, SERTAD4, SESTD1, SET, SETBP1, SF3A1, SF3B1,
SF3B3, SFMBT1, SFR1, SGO1, SGO2, SGSH, SH2B3, SHCBP1, SHISAL1, SHMT1, SIM1, SIX1, SIX2, SKA1, SKA2, SLA2, SLC16A2, SLC16A3, SLC16A7, SLC25A15, SLC25A24, SLC25A3, SLC25A4, SLC28A3, SLC29A2,
SLC2A13, SLC2A4RG, SLC38A2, SLC39A10, SLC40A1, SLC43A3, SLC44A2, SLC4A4, SLC66A2, SLC6A15, SLC7A14, SLC8A1, SLC9D1, SLCO1B1, SLF2, SLITRK5, SLX4IP, SMAD2, SMAD3, SMAD6, SMAD7, SMAD9, SMAP1, SMARCA1, SMARCA2,
SMARCA4, SMARCB1, SMC1A, SMC3, SMC4, SMCO4, SMIM10, SMIM44, SMNDC1, SMPD1, SMTN, SNAI1, SNAI2, SNAP29, SNCA, SNRNP25, SNRNP48, SNRPB, SNRPD2, SNRPD3, SNTB2, SNU13, SNX33, SOAT2, SORBS3,
SORT1, SOWAHC, SOWAHD, SP100, SP4, SPAG16, SPAG5, SPARC, SPC24, SPC25, SPDL1, SPECC1L, SPG7, SPICE1, SPNS1, SPOCD1, SPRYD3, SPTBN1, SPTLC3, SRGAP2C, SRGN, SRP14, SRPK1, SRPX2, SRRD,
SRRM2, SRSF10, SRSF2, SRSF3, SSB, SSBP3, SSNA1, ST6GALNAC3, STAC2, STAG2, STAT1, STAT3, STAT5A, STAT6, STAU1, STC2, STIL, STK17B, STK24, STK32B, STK38, STMN1, STMND1, STOM, STOX1,
STX6, STXBP1, SUB1, SUGT1, SUMO2, SUN2, SUSD1, SVEP1, SWAP70, SYAP1, SYCE1L, SYCE2, SYCP2, SYDE1, SYNE3, SYNJ2, SYT10, SYT14, SYT15B, SYTL4, TAC4, TACC2, TACC3, TACR2, TAF7L,
TAGLN, TAGLN2, TBC1D1, TBC1D12, TBC1D15, TBC1D2, TBC1D4, TBC1D8, TBC1D8B, TBCD, TBL1X, TBPL1, TBX18, TBX4, TBXA2R, TCAF1, TCAF2, TCEAL1, TCEAL4, TCEAL6, TCEAL8, TCEAL9, TCF19, TCF7, TCP1,
TDRD12, TDRP, TEAD1, TEDC2, TENT5B, TERT, TES, TEX15, TEX30, TFDP1, TFPI, TFPI2, TGFB1I1, TGFB2, TGFBI, TGFBR3, TGOLN2, THBS1, THOP1, THRA, TIMELESS, TIMP2, TIPE1, TIPE3, TJP2,
TK1, TLE4, TLN1, TLR4, TLX2, TM4SF1, TMEFF2, TMEM108, TMEM156, TMEM164, TMEM237, TMEM245, TMEM255B, TMEM35A, TMEM47, TMEM50A, TMEM8B, TMEM97, TMOD2, TMPO, TMSB10, TMSB15B, TMSB15C, TNFAIP1, TNFRSF10D,
TNFRSF11A, TNFRSF13C, TNIP1, TNPO2, TNR, TNS3, TOMM22, TOP2A, TOPBP1, TPCN1, TPGS2, TPI1, TPM1, TPM2, TPM3, TPM4, TPP2, TPST2, TPX2, TRABD, TRABD2A, TRAM2, TRAPPC2L, TRAPPC4, TRAPPC8,
TREH, TRERF1, TRHDE, TRIM56, TRIM59, TRIOBP, TRIP12, TRIP13, TRMT2A, TRMU, TRNAU1AP, TROAP, TRPC4, TRPC6, TSHZ3, TSPAN2, TSPYL4, TSR2, TTF1, TTK, TTPAL, TTR, TUBA4A, TUBB, TUBB4B,
TUBB6, TUBD1, TUBGCP3, TUSC1, TWIST1, TWIST2, TXN2, TXNDC16, TXNL4A, UACA, UAP1L1, UBA1, UBALD2, UBAP2L, UBASH3B, UBD, UBE2A, UBE2L3, UBE2T, UBE2V1, UBE3A, UBE3B, UBTD1, UBTF, UBXN11,
UCHL3, UCP2, UFD1, UGCG, UGDH, UGP2, UHRF1, UMPS, UNKL, UPB1, UPF3A, UQCC1, UQCC2, UQCC3, UQCR10, USP44, USP47, USP5, USP9X, UTP14C, UTP6, UXT, VAMP1, VAMP3, VASN,
VCAM1, VCL, VGLL3, VPS35, VPS4B, VPS72, VRK2, VSIR, VTA1, WAPL, WASF2, WBP11, WDFY2, WDHD1, WDR1, WDR13, WDR5, WDR76, WDTC1, WEE1, WNK3, WWP1, XPO1, XRCC2, XRCC6,
XYLT1, YAP1, YWHAB, YWHAH, ZBED11, ZBTB18, ZBTB38, ZC3H7B, ZC4H2, ZCWPW1, ZDHHC3, ZEB2, ZFAND4, ZFHX4, ZFX, ZHX3, ZIC1, ZIC4, ZMAT1, ZMIZ1, ZNF106, ZNF215, ZNF280B, ZNF281, ZNF331,
ZNF354C, ZNF367, ZNF396, ZNF407, ZNF423, ZNF451, ZNF454, ZNF469, ZNF488, ZNF493, ZNF518B, ZNF618, ZNF676, ZNF700, ZNF747, ZNF785, ZNF93, ZSCAN12, ZWINT, ZYG11A

Study: GSE102505
